CPC008 VCAP 6H-vu0418946-2-10.0
Homo sapiens, Enrichr library LINCS L1000 Chem Pert

Set type: genes differentially expressed after treatment with a drug or compound
Resource: https://clue.io/

Up-regulated or higher (157):
GNRHR, CD55, FBXL12, SUGCT, PLVAP, RAP1GAP, EDDM3B, ABCC6, NPRL2, APC2, CASKIN2, APOA1, GRN, EDA2R, ARHGAP35, NOTCH1, CYP4F11, SLC3A2, CTNND1, PLXNB1, PLS3, ADM, FLJ42627, CRTC3, CPD,
CREBBP, ASMT, ATP2C1, MEST, APLNR, ISYNA1, ABCA4, DHRS2, ATP13A3, TRIM13, CAMK2B, CCL25, MPC2, RADX, HLA-DRA, AKR1C1, ZWINT, ASRGL1, AASS, SLC35E2A, ENPP1, SERPINB3, STXBP2, TANK, ADGRB3,
RNASEH2A, CTDSP2, SLC38A6, ITGAV, KIR2DS5, TMEM230, SLC22A1, GADD45B, CDKN2D, POP5, ESR1, NPHP4, PODXL, SPPL2B, GHR, CDC14B, ZWILCH, ADH5, PLCE1, ERLIN1, ERAL1, ITPR1, CAMTA1, PLP1, ISL1,
SLC30A10, ERG28, ETAA1, CD7, CCDC59, TCP11L1, EPM2A, CRY2, KIF2C, ALDOB, EP300, EPS8L2, XBP1, PPP1R14B, GULP1, RBM15B, POLR3F, PRCP, APOE, SRC, GUCY1B1, APMAP, BRAP, AURKA, PLXDC1,
SRPK3, HOMER2, CACNG4, ESYT1, FOXG1, C11orf71, RETREG2, SIKE1, FBXO9, SLC38A7, TLCD3A, STX1A, HEMK1, JUN, SQLE, SLC27A3, SLC2A6, BZW1, CREB1, RNASET2, ASPH, RPL31, RFPL2, JPT2, SKIC2,
TBXA2R, FGA, SSTR3, CTDSPL, SORBS3, FAIM, PPP1R17, ABCC4, SPAG7, MNAT1, GABRB3, UTP25, NKAPD1, CPA4, ZC3H7B, DFFB, CD300A, PLXNA1, HBB, RFX1, PAX4, CACNG5, DCAF10, ADCY2, SYK,
RPL18, SIRT3, ERC2, CHIT1, SNAPC3, RRP8, CASP10

Down-regulated or lower (54):
ACOX1, APAF1, ARHGAP25, ARHGEF40, ASB8, ASGR1, ASXL2, BAD, CCDC30, CD80, CMC2, CNIH1, COL5A1, CTSE, DAXX, DUSP7, DYRK4, EED, EGFR, ELMO1, FKBP4, GFI1B, GPLD1, IDUA, IGHM,
IL16, IPO9, ITGA2B, ITPR3, KDELR2, KPNB1, KRIT1, KRT19P2, MPP3, MYL9, NMI, NR0B1, NR0B2, NR4A3, NRXN2, NTRK2, OXCT1, PRAMEF11, PRUNE1, PSME2, RAI14, RBKS, RECK, STAT5B, TBC1D1,
TERF2IP, TUBB6, ZNF365, ZNF586
